Organism: Mus musculus
Source: Enrichr library RNAseq Automatic GEO Signatures Mouse
Set type: genes differentially expressed between conditions of a GEO RNA-seq study

Up-regulated or higher (250):
2610005L07Rik 2900026A02Rik 4931414P19Rik AC149090.1 Actn2 Adgrl1 Adnp Aebp1 Ago3 Akap9 Arfgef3 Arhgap39 Arhgap45 Arhgef1 Arhgef18 Ash1l Atm Atp5mc2 Atxn7l3 B4galnt4 Bckdk Bcl6 Bcl9 Bmpr1b Brat1
Btbd2 Cabin1 Cacna1h Camk2n1 Capn12 Caskin2 Cbarp Cc2d1a Cc2d1b Ccdc120 Ccdc88c Ccdc97 Cchcr1 Cd209c Cd247 Cdc42bpb Cep350 Chd3 Cic Cinp Clec3a Cmtm6 Col22a1 Coq8b Crocc
Ctdsp1 Ctdsp2 Cul9 Cyp1b1 Dapk3 Ddhd2 Dennd4c Dnah7b Dnph1 Dusp6 Ece2 Echs1 Eea1 Egr1 Egr3 Egr4 Epop Esrp1 F830016B08Rik Fam111a Fam174a Fam53a Fancm Gadd45g Gcn1
Glis3 GM10040 Gm10108 Gm10476 Gm12751 Gm13199 Gm15109 Gm15387 GM20425 Gm20458 Gm21854 Gm27021 Gm29603 Gm3500 Gm45038 Gm8488 Gm9726 Gphr Hectd4 Helz Herc2 Hif3a HIST1H2AP Hoxc4 Htt
Ifi213 Igfbp2 Inpp5a Isoc2a Jade1 Jcad Jund Kank2 Kcnk6 Kdm4b Kdm6b Kif21b Kif7 Kifc2 Kirrel2 Klc2 Klc3 Krabd3 Letm1 Lmnb2 Lrp10 Mecp2 Megf8 Megf9 Metrn
Mettl17 Mex3d Midn Mon1b Mpv17l2 Mrps34 Msi1 Mtg1 Mycn Myh3 Mypop Nanos3 Nanp Ncdn Ncor2 Nek9 Nfkbid Noa1 Nopchap1 Nos1ap Nova2 Nr1h2 Nrk Nsd1 Nudt8
Or2y7 Pagr1a Pakap Paox Pcdh12 Pcif1 Pcnx3 Pde4c Pdk1 Pex6 Pgpep1 Pik3r3 Pisd Plec Plekhg2 Pnpla7 Polg Polr1a Polrmt Prkab2 Prkdc Prmt5 Prrc2a Tep1 Ptpn4
Ptprf Pwwp3a Rab11fip3 Rai1 Rc3h2 Rcc2 Rcor2 Rdh13 Rev3l Rfx5 Rhpn1 Rps6kb2 Rpusd1 Rpusd3 Rusc1 Rusc2 Rxrb Ryr1 Sall3 Samd1 Sec16a Setd1b Sfi1 Sipa1l3 Sirt6
Slc10a4 Slx4 Smarcd2 Smc1a Smcr8 Sox11 Sox13 Sox3 Sphk1 Spink10 Srcap Srm Stard9 Stk35 Szt2 Tcf19 Tcf25 Tet3 Tgfbrap1 Tgif2 Tle3 Tnrc18 Tox2 Trappc9 Tsc22d3
Tubg1 Tubgcp2 Txnip Ung Upf1 Usp36 Usp9y Vars1 Vars2 Wdr6 Wdr90 Zbed6 Zcchc2 Zfhx2 Zfp512b Zfp574 Zfp628 Zfp646 Zfp711 Zmym3 Znrd2 Zswim4 Zswim8 Zyg11a Zzef1

Down-regulated or lower (250):
Trp53inp1, Kcna6, Lrrfip1, Tuba1c, Aurkb, Cd81, Zfp365, Abhd5, Ndrg1, Eng, Rpl3, Rpl37, Tnfsf4, Tacc3, Zfp385a, Gcdh, Naa20, Spp1, Sgpp1, Ccnb2, Col6a4, Susd6, Apaf1, Ddit4, F2r, Bax,
Pigf, mt-Atp6, Cdca8, Rps19, Map3k20, Bst2, Itgb3, Parp10, Rps23, Aplp2, BC026585, Gm28438, Atp5mk, Cdkn1a, Cpt1c, mt-Nd5, Cdc25b, Dennd2c, Eif4b, Mis18bp1, Prcp, Ccng1, Plk2, Kif20b, Cdc34,
Exoc4, Nid1, Sgo2a, Aurka, Ccna2, Ccnd1, St14, Rpl30, Bhlhe41, Eef1a1, Notch3, Hmgcs1, Tuba1a, Ccnf, Gldc, Aen, Ephx1, Kpna2rt, Rps27l, Rbmyf3, Slc5a3, Cks2, Plod2, Adam19, Rps26,
Rpl21, Inka2, Plb1, Psrc1, Prkar1a, Incenp, Slc38a3, Rhoq, Tubb4b, Lpcat1, Pdrg1, Rhod, Kif18b, Atp6-ps, Igf2, Pwwp2a, Ctsd, Mdm4, mt-Nd1, Gm6741, Sack1d, Spc25, Csrnp2, Pdcd4, Top2a,
Ass1, Eif3f, Tmem19, Fuca1, Ddias, mt-Co1, Cdk1, Ggta1, Cenpf, Cct8, Hnrnpa1, Tacc2, Cep89, Mfn1, Serpine2, Odc1, Nek2, Ei24, Btbd19, Kifc1, Kif2c, Ccnb1, Prps2, Rpl23a, Bub1,
Col13a1, Cenpe, Cdc20, Gtse1, Rpl35, Nup133, Tubb5, Pdcl, Arl6ip1, Ube2c, Cemip2, Cip2a, Gas6, Epcam, Rhbdf2, Cdca2, Tek, Igsf10, Ncapg, Sdc4, Lbh, Cox6b2, Azin2, Ano3, Fstl1,
Nptx2, Kpna2, Btg2, Rbmyf8, Gpx3, Zmat3, Mmp2, Esco2, Ddit4l, Rpl27a, mt-Co3, Nuak2, Gm28437, Sp6, Ckap2, Aldh4a1, Flt1, Fat1, Sulf2, Dyrk3, Neb, Arap2, Klhl22, Tpx2, Casp14,
Zfp106, Clstn1, Trim6, Ldhb, Spag5, Mbnl2, Kif20a, Rpl6, Dlgap5, Anln, Kifc5b, Rpl22l1, Cenpa, Zfp809, Ifitm3, Capzb, Aspm, Tubb6, Slc19a2, Bbc3, Got1l1, Lfng, Gdi2, Cgnl1, Nefm,
Arhgap11a, Pm20d1, Thyn1, Rpl17, Kif11, Gjb5, D630023F18Rik, Kansl1, Nucks1, Prkcb, Gm7536, Ect2, Cenpm, Plk1, Mapkapk3, Npm1, Bub3, Mkrn1, Gfer, mt-Nd4l, Dapk1, Tnfrsf26, Arhgap19, Prc1, Rbmy,
Lat, Trf, Slc38a1, mt-Nd4, Nusap1, Prr11, mt-Nd2, Sesn2, Eda2r, Tnfrsf10b, Rnf169, Spon1, Rpl9, Phlda3, Septin11, Hmmr, Mdm2, Pard3, Rpl7, Itm2b, Pmaip1, Aldh1a3, Kif22, Msh6

Gene list: Microrna-202 Spermatogonial Inhibiting Regulators GSE99160 1
Study: GSE99160
